Gene set: SCRIB
Species: Homo sapiens
Database: Harmonizome dataset CM4AI KOLF21J CRISPRi Gene Perturbation Atlas
Description: scribbled planar cell polarity protein. This gene encodes a protein that was identified as being similar to the Drosophila scribble protein. The mammalian protein is involved in tumor suppression pathways. As a scaffold protein involved in cell polarization processes, this protein binds to many other proteins. The encoded protein binds to papillomavirus E6 protein via its PDZ domain and the C-terminus of E6. Two alternatively spliced transcript variants that encode different protein isoforms have been found for this gene. [provided by RefSeq, Nov 2011] (NCBI Entrez Gene Database, 23513)
Set type: gene perturbation
Association: gene-gene perturbation associations by differential expression of gene A following perturbation of gene B
Measurement: gene expression by RNA-seq

Increased expression (207):
LY86, TSPAN8, LRRN4CL, ANKRD1, ITGB3, KHDC3L, FZD1, GYS2, KLK11, TMEM207, ALKBH3, TRIM60, CPA2, CAMK2B, OR56A4, SCEL, OCM, LRRC24, FAM151A, RHOJ, SOST, CFAP54, PADI1, TSPAN19, SCRT2,
SPDYE11, CXorf65, ANXA2R, NCF1, NBPF19, MILR1, ACY3, PRODH2, ABRA, PDYN, CELA3A, CARD18, BFSP2, SLC6A4, CDKN2B, DSG3, SPP2, KRTAP12-1, TPSD1, TRAT1, METTL21C, TAS2R1, SLC30A4, TNFRSF9, HRG,
S100A5, MPP4, B3GNT6, TYRP1, UNC45B, CD5, AVPR1A, FOXC1, UGT2B4, MOV10L1, OR2D3, PGA3, GSC, S100B, ZAR1, MT3, TBC1D3I, FAM237A, NHERF4, H4C15, SMIM35, CCDC198, PLAAT4, SLC7A13, S100P,
CCR4, ZNF280A, P2RY4, OR2AT4, NTRK1, SF3B3, TSSK4, RNF17, CST11, TEX101, TNFRSF19, PRR4, MYOG, KLRF1, TBX3, B4GALT6, LIX1, OR51B5, TMEM276-ZFTRAF1, CSNK2A2IP, ZNF80, ZNF596, LRRC15, NIM1K, ITGAX,
CSF2RB, GNA15, LRRC46, APOD, WFIKKN2, CRHBP, OR8H1, OTOP2, TCF21, CDRT15L2, OR5AU1, SEC14L3, MUC13, MCCD1, COL6A5, TRIM55, TRIM50, TTC16, HUS1B, RNASE10, KLHL41, KLF2, CLRN1, BTNL2, NT5C1B,
OPALIN, GRAP2, PHGR1, GPR149, CCDC166, TMPRSS12, LHB, NXF2, MMP13, FOXG1, SERPINB3, WNT10B, OR14A2, C5orf46, RIPK3, RHAG, KRTAP10-5, PSG3, GLT6D1, SLN, ALOX5AP, SOSTDC1, LRRC74A, GPR65, USP17L2,
TMEM237, KCTD13, HPCAL4, GPS1, HLA-G, TMEM39B, NAP1L4, ISG20, ARHGAP4, VMA21, ZNF213, CUZD1, UBAC2, RNF113B, OR2A1, NME7, CRYGD, IFIT1B, VTCN1, LRRC38, TSPAN6, AQP5, MAPK1IP1L, PARP12, TAMM41,
CEBPZ, RWDD1, PSMG2, ZNF608, CA5B, B9D2, TMIGD2, DMAC2L, BCL7A, TCN2, ATXN10, TCF7, SCAMP4, TM7SF2, NDFIP1, GLT8D1, SUCLA2, ACAP1, SHISAL1, DYNLT5, HSBP1, PMAIP1, GALNT16, HIGD1A, CCDC66,
SLC1A5, ATP6V1H, DPEP3, MTG1, POLH, FAM124B, CRBN

Decreased expression (101):
- GPR179 (G protein-coupled receptor 179)
- CLIC5 (CLIC family member 5)
- TPPP3 (tubulin polymerization promoting protein family member 3)
- CD86 (CD86 molecule)
- PAX6 (paired box 6)
- MSC (musculin)
- MT1M (metallothionein 1M)
- HRH1 (histamine receptor H1)
- LOC114841035 (uncharacterized LOC114841035)
- MLC1 (modulator of VRAC current 1)
- TPBGL (trophoblast glycoprotein like)
- SULT1C4 (sulfotransferase family 1C member 4)
- PCDHGB4 (protocadherin gamma subfamily B, 4)
- SIX2 (SIX homeobox 2)
- UBTD2 (ubiquitin domain containing 2)
- HMX2 (H6 family homeobox 2)
- NWD2 (NACHT and WD repeat domain containing 2)
- SGCZ (sarcoglycan zeta)
- C11orf87 (chromosome 11 open reading frame 87)
- SDC2 (syndecan 2)
- CD34 (CD34 molecule)
- SLC25A24 (solute carrier family 25 member 24)
- SQSTM1 (sequestosome 1)
- POPDC2 (popeye domain cAMP effector 2)
- SPINK1 (serine peptidase inhibitor Kazal type 1)
- TAS2R5 (taste 2 receptor member 5)
- USH1G (USH1 protein network component sans)
- CIMAP1D (CIMAP1 family member D)
- MGP (matrix Gla protein)
- H3-7 (H3.7 histone (putative))
- ANKRD40CL (ANKRD40 C-terminal like)
- GYPB (glycophorin B (MNS blood group))
- DERPC (DERPC proline and glycine rich nuclear protein)
- MUCL1 (mucin like 1)
- IDI2 (isopentenyl-diphosphate delta isomerase 2)
- PCDHGB5 (protocadherin gamma subfamily B, 5)
- MAPK11 (mitogen-activated protein kinase 11)
- ACOT1 (acyl-CoA thioesterase 1)
- TBX6 (T-box transcription factor 6)
- COL23A1 (collagen type XXIII alpha 1 chain)
- CFAP99 (cilia and flagella associated protein 99)
- PTPN12 (protein tyrosine phosphatase non-receptor type 12)
- SLC35E1 (solute carrier family 35 member E1)
- ZNF740 (zinc finger protein 740)
- FAM219A (family with sequence similarity 219 member A)
- QPRT (quinolinate phosphoribosyltransferase)
- CRYBB1 (crystallin beta B1)
- HHEX (hematopoietically expressed homeobox)
- LOC122526780 (uncharacterized LOC122526780)
- PTGER3 (prostaglandin E receptor 3)
- ZNF473 (zinc finger protein 473)
- SYN2 (synapsin II)
- CMAS (cytidine monophosphate N-acetylneuraminic acid synthetase)
- EXOSC6 (exosome component 6)
- GRM6 (glutamate metabotropic receptor 6)
- ADRA2A (adrenoceptor alpha 2A)
- SOS1 (SOS Ras/Rac guanine nucleotide exchange factor 1)
- CCDC74A (coiled-coil domain containing 74A)
- BBS12 (Bardet-Biedl syndrome 12)
- PPP4R2 (protein phosphatase 4 regulatory subunit 2)
- ADAM10 (ADAM metallopeptidase domain 10)
- JSRP1 (junctional sarcoplasmic reticulum protein 1)
- CSP2 (CS pseudogene 2)
- NCOR1 (nuclear receptor corepressor 1)
- INSIG1 (insulin induced gene 1)
- SLC13A4 (solute carrier family 13 member 4)
- PMM2 (phosphomannomutase 2)
- RASL12 (RAS like family 12)
- POU2F1 (POU class 2 homeobox 1)
- HHIPL1 (HHIP like 1)
- PRPF31 (pre-mRNA processing factor 31)
- SYPL2 (synaptophysin like 2)
- ZSWIM3 (zinc finger SWIM-type containing 3)
- PHKG2 (phosphorylase kinase catalytic subunit gamma 2)
- WDR55 (WD repeat domain 55)
- WARS2 (tryptophanyl tRNA synthetase 2, mitochondrial)
- ZIM3 (zinc finger imprinted 3)
- SFXN5 (sideroflexin 5)
- PDZD11 (PDZ domain containing 11)
- CACNG7 (calcium voltage-gated channel auxiliary subunit gamma 7)
- SIRAL1 (SIR2 antiphage like 1)
- ZMAT1 (zinc finger matrin-type 1)
- SDC3 (syndecan 3)
- TOP2B (DNA topoisomerase II beta)
- CENPQ (centromere protein Q)
- SEC24A (SEC24 homolog A, COPII component)
- CEP170 (centrosomal protein 170)
- TNFSF12 (TNF superfamily member 12)
- GALNT18 (polypeptide N-acetylgalactosaminyltransferase 18)
- SLC35F2 (solute carrier family 35 member F2)
- TXNL4B (thioredoxin like 4B)
- HNRNPUL2 (heterogeneous nuclear ribonucleoprotein U like 2)
- ZDHHC17 (zDHHC palmitoyltransferase 17)
- TMEM51 (transmembrane protein 51)
- PRR5 (proline rich 5)
- NAA10 (N-alpha-acetyltransferase 10, NatA catalytic subunit)
- RNF150 (ring finger protein 150)
- CMYA5 (cardiomyopathy associated 5)
- TTLL13 (tubulin tyrosine ligase like 13)
- SPRED1 (sprouty related EVH1 domain containing 1)
- PELP1 (proline, glutamate and leucine rich protein 1)
